# LJP006 BT20 24H-geldanamycin-10

Organism: Homo sapiens
Source: Enrichr library LINCS L1000 Chem Pert
Set type: genes differentially expressed after treatment with a drug or compound
Resource: https://clue.io/

Up-regulated or higher (134):
CCL20, CEACAM1, WASHC4, HMGCS1, TENT5A, CLU, CANX, SELENBP1, ANO10, CRYAB, HSPB8, UGCG, CREB3L2, C1QA, ARMCX1, STK17B, MANF, UBE2H, COL3A1, SERINC3, BAG3, KLHDC10, HIPK1, INPP1, CD164,
PDIA3, PRRC1, ARL1, HSPA13, ZC3H11A, APOD, HSPH1, S100P, FAM20B, IFITM1, CTSL, AMPD3, ATP2B1, TENT5C, PJA2, TIMP3, CBLB, CRELD2, QPRT, RNASE1, AKAP8L, KDM3A, AKR1C1, TMEM45A, PTP4A1,
HYOU1, HSP90B1, PLA1A, ATP1B1, KDELR2, COPB1, ZNF652, BUB3, WWP1, AKR1C2, GPC3, ATP6V1A, PLEKHB1, CALU, GORASP2, IRX5, HLA-DRA, CPS1, DNAJB9, HSPA5, BCHE, GLUL, H2AC6, ADGRG2, ITM2C,
GFPT1, HSP90AB1, ENPP2, SF3B1, IFITM2, MAGED1, SLPI, HSPA6, ENPP4, PEG3, VAV3, GCLC, LAPTM5, RAPGEF2, CTR9, SEC13, NUCB2, DNAJB1, SRGN, SH3BP5, P4HB, CPE, UGDH, MAGED2, FKBP14,
ARL6IP5, DLK1, ABCC5, TSPAN13, HSPA1A, TSC22D3, MAP1A, TARP, AKR1B10, GDPD5, ARF4, MLPH, AKR1C3, SERPINA5, SAP18, FAM3C, HSPA8, TRAK2, GPNMB, COPA, EPHX1, ZNF91, NRIP3, SELENOP, TXNIP,
SERPINA3, PDIA6, P4HA2, C1QB, TMX4, PDIA4, EIF2AK3, UFM1, RETREG1

Down-regulated or lower (97):
- ACD (ACD shelterin complex subunit and telomerase recruitment factor)
- ACTN1 (actinin alpha 1)
- AHR (aryl hydrocarbon receptor)
- AKAP12 (A-kinase anchoring protein 12)
- ALDH1A3 (aldehyde dehydrogenase 1 family member A3)
- AMIGO2 (adhesion molecule with Ig like domain 2)
- ANXA1 (annexin A1)
- ANXA3 (annexin A3)
- ATF3 (activating transcription factor 3)
- BTG2 (BTG anti-proliferation factor 2)
- CAPN1 (calpain 1)
- CCN1 (cellular communication network factor 1)
- CDC42EP3 (CDC42 effector protein 3)
- CDC45 (cell division cycle 45)
- CEP68 (centrosomal protein 68)
- CETN3 (centrin 3)
- COG4 (component of oligomeric golgi complex 4)
- CTBP2 (C-terminal binding protein 2)
- DERA (deoxyribose-phosphate aldolase)
- DHFR (dihydrofolate reductase)
- DUSP5 (dual specificity phosphatase 5)
- FAM216A (family with sequence similarity 216 member A)
- FGR (FGR proto-oncogene, Src family tyrosine kinase)
- FHL2 (four and a half LIM domains 2)
- FLNA (filamin A)
- FOSB (FosB proto-oncogene, AP-1 transcription factor subunit)
- FOSL1 (FOS like 1, AP-1 transcription factor subunit)
- FOXF2 (forkhead box F2)
- G0S2 (G0/G1 switch 2)
- GADD45A (growth arrest and DNA damage inducible alpha)
- GAL (galanin and GMAP prepropeptide)
- GALE (UDP-galactose-4-epimerase)
- GATA3 (GATA binding protein 3)
- GCHFR (GTP cyclohydrolase I feedback regulator)
- GFOD1 (Gfo/Idh/MocA-like oxidoreductase domain containing 1)
- GINS2 (GINS complex subunit 2)
- HDHD5 (haloacid dehalogenase like hydrolase domain containing 5)
- ID1 (inhibitor of DNA binding 1)
- ID3 (inhibitor of DNA binding 3)
- IER3 (immediate early response 3)
- IMPA2 (inositol monophosphatase 2)
- JPT1 (Jupiter microtubule associated homolog 1)
- KLF4 (KLF transcription factor 4)
- KLF6 (KLF transcription factor 6)
- LGALS1 (galectin 1)
- LMNB1 (lamin B1)
- MACF1 (microtubule actin crosslinking factor 1)
- MAFF (MAF bZIP transcription factor F)
- MARCKSL1 (MARCKS like 1)
- MCM5 (minichromosome maintenance complex component 5)
- MYBL1 (MYB proto-oncogene like 1)
- MYBL2 (MYB proto-oncogene like 2)
- MYOF (myoferlin)
- NFATC2IP (nuclear factor of activated T cells 2 interacting protein)
- NFIB (nuclear factor I B)
- NRIP1 (nuclear receptor interacting protein 1)
- OIP5 (Opa interacting protein 5)
- PDGFRA (platelet derived growth factor receptor alpha)
- PFKP (phosphofructokinase, platelet)
- PHLDA2 (pleckstrin homology like domain family A member 2)
- PLBD1 (phospholipase B domain containing 1)
- PLCB3 (phospholipase C beta 3)
- PLS3 (plastin 3)
- PNMA1 (PNMA family member 1)
- PNP (purine nucleoside phosphorylase)
- PRIM1 (DNA primase subunit 1)
- PXMP2 (peroxisomal membrane protein 2)
- RAB31 (RAB31, member RAS oncogene family)
- RAD51 (RAD51 recombinase)
- RANBP1 (RAN binding protein 1)
- RBPMS (RNA binding protein, mRNA processing factor)
- RFTN1 (raftlin, lipid raft linker 1)
- SERPINA1 (serpin family A member 1)
- SERPINB6 (serpin family B member 6)
- SERPINE1 (serpin family E member 1)
- SFRP4 (secreted frizzled related protein 4)
- SLC37A4 (solute carrier family 37 member 4)
- SLC38A1 (solute carrier family 38 member 1)
- SULF1 (sulfatase 1)
- TAGLN (transgelin)
- TAGLN2 (transgelin 2)
- TAX1BP3 (Tax1 binding protein 3)
- TFPI2 (tissue factor pathway inhibitor 2)
- THBS1 (thrombospondin 1)
- TK1 (thymidine kinase 1)
- TMSB15A (thymosin beta 15A)
- TNFAIP2 (TNF alpha induced protein 2)
- TNS3 (tensin 3)
- TOX3 (TOX high mobility group box family member 3)
- TP53I3 (tumor protein p53 inducible protein 3)
- TPM1 (tropomyosin 1)
- TPM2 (tropomyosin 2)
- TUBB6 (tubulin beta 6 class V)
- UPP1 (uridine phosphorylase 1)
- VCAN (versican)
- VIM (vimentin)
- ZFPM2 (zinc finger protein, FOG family member 2)
